# PI3K
Organism: Homo sapiens
Source: PROGENy, expression response to pathway perturbation

Most responsive genes, best first:
- Up: MCAM, SLC18A1, C5orf52, LINC02915, MIR1915HG, INO80C, ARSJ, ALG14, MAP1B, SSR1, ATG5, MTMR2, GLIPR1, PELO, MYPN, GCLM, DNAJB11, TRAC, ATG4A, DCAF4L1, GLA, CRYBG1, CALM1, ELAC2, OPA3, PTS, LINC00052, OSGIN1, DOLPP1, NHS, SPCS3, USB1, TUBB2B, SAR1A, KCNG4, CKAP4, LCOR, HEATR3, MAPRE1, VCP, SERPINH1, SEC61A1, FKBP14, TAF13, NRXN3, ABCD3, FAM20B, SKIDA1, TMEM167A, PUS7L, AADAT, PCYT1A, SUFU, SAR1B, MMP8, ACTR3, PSMD1, ZBTB8OS, KPNA3, ENAH, MLLT11, SEC23A, TIGAR, IPPK, NDUFAF5, HSPA5, SEC23IP, TMEM100, WSB2, BANK1, PASD1, HYOU1, XPO6, ENSA, EIF4G1, KIF5B, AP1G1, CNOT9, CLOCK, SLC6A6, AGFG1, EFNB2, HCCS, ARL6, ULBP2, SURF4, CALU, MRPL42, POLR3G, ACTG2, INTS6L, ATP8A2, TUBB6, BPNT2, MPDU1, ADAM19
- Down: MLANA, PMEL, FAXDC2, HSD17B8, CTSF, SPSB3, ATP6V1G2, TYR, GNPTG, INPP5K, WDR31, PEX11G, DHRS12, NT5M, PAEP, CREB3L4, UBALD2, ING4, DERL3, KRTAP19-1, SLC27A1, APOC1, CCDC25, FCGRT, CDK5RAP3, NENF, DNAI4, YBX2, TFDP2, AMIGO1, CA14, CBX7, CRYL1, RPS29, SMIM19, FBXO25, TNNI3, S100A1, TTC12, THNSL2, GAA, BAAT, CTDSP1, COQ8A, FCMR, TBC1D15, TSNARE1, TMEM42, MYL5, GEMIN8, WIPI2, MST1, TRIM63, CFAP68, MFGE8, HSBP1L1, FHIT, RGS10, GLI4, VAMP5, CYTL1, TPPP, CAMLG, PSMG3-AS1, CIR1, DNAL4, LRRC23, METTL27, SLC26A4, AEBP1, CREBRF, CCDC28A, BEGAIN, COMMD6, ZSCAN2, NR2E1, ZNF554, MRPL10, ZNF76, FBXO44, GAREM2, CPXM1, ZNF396, MROH6, CRBN, ARL2, PPP1R26, RNF44, RTN2, ACBD4, WHRN, TRAPPC6A, GUSB, FAM149A, SLC41A3, TAB1, BRI3, ETHE1, MIA, ABTB1, BPHL, SLIRP-OT1, HMGCL, KLHL24, TCN2, ZMYND12, GIT1, METTL25B, TMEM187, TMEM129, CHMP1B, ESRP1, COA5, WDR45, LETMD1, NBR1, ZNF862, ABCD4, C12orf76, CDIPTOSP, ITGA10, EAPP, TESK2, SLC25A26, IGBP1, WDR48, GIGYF1, PYCARD-AS1, ALDH6A1, ZNF212, AMDHD1, YPEL1, CLBA1, COG4, UCN, APOE, TNFRSF14, BCKDHA, OXLD1, RGS11, GPM6B, PLA2G6, KLRC3, ENGASE, C6orf52, TTYH1, MUTYH, CHMP2A, REPS2, NSG1, OCA2, VPS11, SEPTIN3, RFPL2, RPS28, ETV2, SPACA9, CUEDC2, ACVR2B, C2orf81, FOLH1B, HPS4, ACTMAP, BMF, CBY1, ERMARD, GPR143, SLU7, DDX25, PAIP2, TEKT3, GGT7, SLC5A2, RGL2, GSTZ1, ZNF233, ABHD14B, RAMP2, MYO5C, MLPH, BCL7A, AZGP1, SYCE2, FBXO31, A2M, CYB5D2, FAM210B, ZNF197, CYP4V2, FAAH, SPATA20, DNAH2, TRPM1, NOA1, ST6GALNAC2, ASMTL, IFT88, TSG101, ZNF446, ARSD, NFKBIL1, OSBPL5, GRN, HSD3B7, GRHPR, SURF1, GGACT, ASIC1, ATG14, CDK18, FAM228B, AAMDC, C2orf68, RPS15A, TRIM4, HEBP1, NIPSNAP1, DMKN, HINFP, SUMF2, ZNF704, TMEM91, CCNB1IP1, NATD1, MCRIP1, ZNHIT3, USE1, ZNF528, PRSS54, SETDB1, ITM2C, PHETA1, TRIM66, SAMD13, H2AC25, HACL1, FBLN7, CALCOCO1, ENKD1, H1-10, WDTC1, PCOLCE, RPP25L, ADHFE1, ARSG, JUP, PCMTD1, EIF4B, LRRN4CL, PGAP3, UBXN1, MMUT, AZIN2, SP2, EFHC1, SLC25A34, SYF2, JMY, ATP8B2, C5, NR1D2, PMM1, LRRIQ3, D2HGDH, APBB1, CLCN6, PIGV, TSPAN7, PPP1R35, FKBP10, ARSL, FBXL20, HAUS5, ZFP41, ZNF32, PYCARD, FRAT1, TKFC, CTBS, MAP1LC3A, CEP68, TLCD5, FNDC10, KLHDC2, PAN2, INO80B, LCMT1, NR1H3, MFSD4A, TMEM101, PAOX, TXNIP, BBS2, PARD6A, BRD3, GPX4, VPS51, PMS2P1, DNPH1, PIGZ, SNX9, ACAD10, NUDT2, LZTFL1, C10orf95, TFR2, BBS1, OGDHL, ATP6AP2, ABCG5, MBP, RAB6B, DIPK1B, LEKR1, GHDC, ACCS, BRD8, HDAC11, DHX40, UBL7, RETREG2, DNAAF3, PCYOX1L, IDUA, KANK3, ACTR1B, NIT1, ARPIN, FUZ, HLX, ZDHHC4, OS9, HRK, DSCR8, DMAC1, KCTD2, RAB17, CCDC78, ANKRD13C-DT, HDAC5, SPATA7, GLB1L, BAIAP3, CAPN3, STON1, VAMP2, RMND1, ZNF277, ANXA2R, CCNDBP1, HTR2B, ZCWPW1, RING1, BBS4, PIWIL4, WASHC2C, BSDC1, STARD3, RANBP10, BOD1L1, NAPRT, SPATA17, TBX19, CLCN7, TGIF2, RXRB, HBP1, PMS2P3, CCDC140, RPL22, STK16, FBXW4, ARIH2OS, GDPD5, APOD, NUCB1, TMEM86A, JOSD2, CFAP43, ZNF311, POLR1D, IL17D, PAQR6, DUSP22, PDZD4, FOXO4, ZFTRAF1, FOXF2, WBP2, YPEL3, CSNK1D, ZC3H10, WDR91, ZCCHC9, RWDD2B, EIF3H, SHC2, MIEF2, MMEL1, UBL3, TTLL1, PIM1, SWT1, KCNJ5-AS1